# ADRB2 knockdown 96h HEPG2

Organism: Homo sapiens
Source: Enrichr library L1000 Kinase and GPCR Perturbations
Set type: genes differentially expressed after knockdown, knockout, mutation or overexpression of the named gene
Resource: https://clue.io/

Up-regulated or higher (300):
ABCD4, ABHD8, ACHE, ACKR5, ACTA2, ACTN3, ADAM10, ADAMTS7, ADCY1, AIRE, AKAP8L, ALDOC, ALG13, ALX3, APBA2, APC2, ARHGAP26, ARHGAP33, ARID5A, ARSD, ASMT, ATF2, ATF6B, ATP2B3, AVP,
BAZ2A, BCL2L10, BRS3, BTF3, C1orf35, C8orf44, CACNA1B, CACNA1C, CADM4, CAMKK2, CARD14, CATSPERZ, CC2D1A, CCDC30, CCDC9, CCNJL, CD6, CDK3, CEND1, CEP250, CHRNB4, CHRNG, CILK1, CLK2, CLK3,
COL19A1, CPLANE2, CPSF1, CREBZF, CRHR1, CRTC1, CRYBA4, CRYBB2P1, CRYBB3, CRYBG2, CSNK1G1, CST8, CXCL2, CYP7A1, CYTH3, DCAF4, DCC, DCP2, DEDD, DENND6B, DGCR6L, DGCR8, DLG1, DLX6, DNAAF8,
DOCK6, DOK3, DTX3, DYRK1B, ECE2, EDN2, EEA1, ELP6, EMX1, EPHA1, EPS15L1, EXOC7, EZH1, F2RL3, FAM168A, FAM76A, FBXO22, FBXO42, FLJ11710, FOXH1, GBX1, GDF11, GID4, GLI3, GMEB2,
GNAT1, GP9, GPR176, GPR45, GRK4, GRM4, GRTP1, GTPBP1, GUCA1A, H1-6, H2BC10, H3-4, H4C7, HCRT, HOXB8, HOXB9, HOXD9, HPS1, IFNW1, IGSF9B, IL9, INE1, IRGQ, ISG20L2, ITSN2,
JRK, KCNA10, KCNAB3, KCNC4, KCNH4, KIAA0087, KIF17, KIR3DL1, KLHL25, KLHL35, KLK14, KLRD1, KRTAP5-9, L3MBTL1, LIM2, LINC01963, LINC02249, LINC03124, LMX1B, LOC100130741, LOC100131510, LOC100506571, LOC157562, LOC202181, LRP3,
MAGEB3, MAPK8IP1, MARS1, MAST1, MAU2, MED31, MGAT5, MIER2, MILR1, MINDY2, MINK1, MMP17, MPPED1, MSL3, MTMR3, MTNR1A, MTNR1B, MYCT1, MYLK, MZF1, NCLN, NCOA2, NCR1, NDOR1, NECTIN1,
NEURL1, NF2, NFYA, NPFF, NPFFR1, NPY2R, NTN3, NUP50, NVL, OR2S2, OR3A2, OR7E24, OSBPL7, PABPN1, PAFAH2, PAX7, PBRM1, PCDHA3, PCDHA5, PCDHB11, PCDHGA11, PCDHGA8, PCDHGB5, PCNX2, PDCD6,
PDZD7, PGF, PHLDB1, PI4KB, PIAS2, PIN1P1, PIP4K2B, PKDREJ, PKNOX1, PLPPR2, POGZ, POLR1HASP, POU6F1, PPIP5K2, PRAMEF12, PRDM16, PRDM8, PRIM2, PRMT2, PSG11, PTCH2, PTPRS, R3HCC1L, RBL2, RBM5,
RECQL4, REPS1, RFXAP, RGS11, RGS6, RHBDL1, RNASEL, RNMT, ROBO4, RORB, RPL23AP53, RPS12, RRN3P1, RRP1, RUNX2, SAA3P, SACK1E, SAG, SATB1, SCAMP3, SCAND2P, SFI1, SH2B1, SH2D1A, SIGLEC8,
SIK2, SIN3B, SIX5, SKIC3, SLC26A1, SLC34A1, SLC38A7, SLC67A2, SMARCD1, SNCA, SNRNP70, SNRPN, SNX16, SOS2, SP2, SPAM1, SPIDR, STX16, STX6, SUGP1, SYNE1, TAF1, TBCD, TBX2, TFDP3,
TMEM222, TNFRSF10C, TOP3B, TP53AIP1, TPT1P8, TRAPPC10, TRAV8-3, TRBC2, TRBV10-2, TREX2, TRO, UBR2, UNC13A, USP21, USP22, VPS53, XCR1, YJU2B, ZBTB14, ZC3H7B, ZNF135, ZNF589, ZNF696, ZNF75D, ZNF79

Down-regulated or lower (300):
A2M, ABCB11, ACP2, ACTR5, ADAM18, ADAMTS20, ADCK2, ADCY10, ADRA1A, AMELY, ANXA2, ANXA2P3, APEX1, APTX, ARL1, ATF7, ATP1B4, ATP6V0A2, AUNIP, BCO1, BTG4, C10orf95, CABP2, CAMK2N1, CASQ1,
CBX2, CCDC85B, CCT5, CD68, CDH20, CDKL5, CEACAM21, CENPS, CEP152, CEP350, CEP63, CEP97, CFAP74, CHRNA6, CLCN1, CLDN9, CLN6, CMA1, CNGB3, COG4, COL4A3, COL4A4, COX10, CPLX2, CPT2,
CRY2, CTNNA3, CTNNBL1, DAG1, DDX28, DDX31, DELEC1, DHX38, DHX58, DNAH2, DOCK5, DOLPP1, DTNB, EEF2KMT, EFNA2, EPO, ERP44, EXOC6B, EXOG, EYA3, FAF1, FAM86C1P, FANCC, FBXL8, FBXO24,
FBXW10B, FGF23, FH, FKBP4, FOXD2, FOXE3, FOXN2, FSTL4, FUS, GABRR2, GJA5, GJA9, GLRA1, GNAS, GOLGA1, GP6, GPR135, GRID2, GTF3C3, GUCA1B, H2BC15, HERC3, HNRNPA3P1, HNRNPUL2, HPS6,
HPSE2, HS3ST3B1, HSD17B11, HTR1D, HTR1E, HTR3B, HTR6, HYMAI, ICMT, IDH1, IDI2-AS1, IFNB1, IFT25, IFT38, IKBKG, IL12B, ING2, INTS14, INVS, IPO7, JPH2, KARS1, KAZALD1, KCNH1, KCNJ14,
KCNK13, KDM4D, KHDRBS1, KRT23, KRT35, KRT36, KRT38, KRT8, KRTAP1-3, LAMA2, LANCL1, LGALS1, LILRB4, LINC01558, LOC100134713, LOC100287590, LOC145678, LRRC23, LRRC37BP1, LRRC75B, LRTM1, LYRM9, MDH1, MELTF, METTL5,
MIA2, MKRN7P, MLNR, MRTFA, MTA1, MYF6, MYH15, NABP1, NAGLU, NDUFA9, NDUFAF5, NDUFS3, NEK1, NENF, NFE2L2, NPTX2, NSD1, NSD3, NUDT18, NUP88, NXPH3, OR10H2, OR12D2, OR1A1, OR2H2,
OR52A1, OR5I1, OSGIN2, PCDHB1, PCDHGB6, PDAP1, PDPK1, PEG10, PEX14, PFN1, PKLR, PKMYT1, PLAAT2, POLR2C, PPIG, PPIL6, PPP1R2, PPP1R8, PRKAA2, PRKCE, PRPF38B, PSMB2, PSMB7, PTPN9, QSER1,
RANBP17, RBBP9, RECQL5, RPL12, RPL13, RPL21, RPL22, RPL27, RPL3, RPL34, RPL41, RPL7A, RPL9, RPS15, RPS15A, RPS24, RPS27, RPS27A, RPS7, RPUSD2, RRP8, RS1, RTF2, S100A4, SCIN,
SCP2, SCTR, SDC1, SFMBT1, SHBG, SLC12A4, SLC19A4P, SLC25A30, SLC25A6, SLC38A1, SLC68A1, SLC6A5, SLC6A6, SMAD5-AS1, SMAD6, SNTB2, SNW1, SOX14, SPAG7, SPEF1, SPON2, SPPL2B, SRY, SSB, ST3GAL2,
ST3GAL4, ST7L, STOML1, STRA6, STRN, STX17, TAAR2, TAB1, TAGLN, TAP2, TBC1D2, TBL1Y, TBX4, TCL6, TCTN3, TIMELESS, TIMM17A, TIMP1, TMEM177, TMEM51, TMSB10, TNFRSF4, TOE1, TOR1A, TRADD,
TRAF6, TRAPPC3, TREH, TRIM3, TRMO, TSC22D2, TSLIG2, TTLL4, UBC, UFSP2, URB2, VAC14, VAV2, VDAC3, WASHC3, WDR55, WDR82, ZIC4, ZMYM6, ZNF408, ZNF609, ZNF668, ZNF688, ZNF764, ZSWIM1
